Cal-101 Akti Primed Traditionally GSE101497 1
Homo sapiens, Enrichr library RNAseq Automatic GEO Signatures Human

Study: GSE101497
Set type: genes differentially expressed between conditions of a GEO RNA-seq study

Up-regulated or higher (250):
AC009950.1, AC241377.1, ACSL1, ACSL6, ACVR1, ACVR1C, ADGRE1, ADGRF3, ADGRL1, ADTRP, AL592183.1, ALPK1, ANKRD6, APOBEC3D, APOL1, ARHGAP11B, ARHGAP12, ARHGAP26, ARHGAP5, ARID5A, ATAD5, BCL2L11, BCL2L14, BCL2L2-PABPN1, BMPR2,
CA11, CAMK1D, CASP8, CASP8AP2, CCDC66, CCNL1, CD28, CD2AP, CENPBD1P, CEP170, CEP192, CEP57, CHD7, CIRSR, CLUHP3, CNST, COLQ, CTD-2192J16.17, CTTN, CXXC5, DCAF16, DCBLD1, DDI2, DEPP1, DGCR6,
DRC4, DTX3L, EEPD1, EIF2AK2, ENO3, ENPP2, EPSTI1, ESCO1, ETV6, EXOSC9, EYA3, FAM111B, FANCB, FBXO34, FGF2, FSIP2, GAS7, GBP1, GBP2, GBP5, GIMAP7, GNL3, GORAB, GPA33, GPR155,
GTF2IP20, HOMEZ, HOOK3, HSPA1A, IFIH1, IFNLR1, IGF1R, IL12A, IL12RB2, IL31RA, IL7R, INPP5A, IRAG2, IRF1, JAK2, JMY, KANSL1L, KBTBD11, KDM7A, KLF3, KPNA5, KRABD4, LAMP3, LGMN, LIN54,
LINS1, LMO7, LNX1, LRIF1, LRRC3, LUC7L3, LY75, MAGEF1, MBTD1, MEOX1, MOSMO, MSL3, MTR, MX1, MX2, MYH7, NBPF11, NBPF8, NEDD1, NELL2, NEXN, NFE2L2, NHLRC3, NRBF2, ODF2L,
OFD1, OSBP2, OSBPL5, PALM2AKAP2, PAM, PARP14, PARP15, PARP3, PARP9, PCGF5, PCMTD2, PCSK6, PDGFRA, PDP1, PEG10, PER2, PHF14, PIK3IP1, PILRB, PKD1P1, PMS2CL, POLI, POPDC2, PPIL4, PPM1L,
PPP1R3E, PRG4, PRR29, PSEN2, PTGES3P1, QSER1, RAB37, RAPGEFL1, RBM34, RBM43, RIGI, RILPL1, RP11-146B14.1, RP11-252A24.2, RP11-384K6.6, RP11-466H18.1, RSRP1, SAMD9, SAMD9L, SASH1, SDCCAG8, SEC31B, SERPING1, SESN3, SESTD1,
SH2B3, SLC37A3, SNX25, SNX29, SP100, SPEF2, SSB, SSTR3, STAT2, SULT1A3, SYCP2, TCF7, TDRD7, TEC, TENT5A, TESK2, TMOD1, TMTC4, TRIM24, TRIM38, TRIM56, TSC22D1, TTC17, TYMP, UBD,
UNC80, USP49, USP53, USP6NL, WASL, WDFY1, WDR31, XAF1, XRN1, YPEL2, ZBTB18, ZBTB20, ZBTB34, ZC3H12D, ZCCHC14, ZDHHC15, ZMYM2, ZNF107, ZNF141, ZNF160, ZNF182, ZNF217, ZNF252P, ZNF267, ZNF333,
ZNF33B, ZNF343, ZNF354A, ZNF37BP, ZNF445, ZNF480, ZNF543, ZNF546, ZNF555, ZNF559, ZNF638, ZNF644, ZNF708, ZNF765, ZNF766, ZNF770, ZNF780B, ZNF813, ZNF827, ZNF829, ZNF850, ZNF853, ZNF91, ZNG1F, ZSCAN20

Down-regulated or lower (250):
GET3 DCTPP1 TESC RPS6KA4 TRAV16 AC005943.2 TRPV2 SDC4 PRKAG1 OTUB2 MPDU1 PEDS1-UBE2V1 MPV17L2 IL12RB1 RHOC CAPN12 SAMSN1 PGP DOLK RP11-949J7.8 TARBP2 MT1E TNFRSF18 TRAV12-2 B4GALT3
TMBIM4 ARF4 RAB5IF FAH AC024592.12 MMP25 MRPL24 CCRL2 CASTOR1 TIMM50 MAPKAPK2 GPAA1 ITGB7 TIMM8A LPXN GNB2 ARHGEF10 TRAV4 AP000275.65 ABHD12 BCKDHA TMSB15B ID2 NDUFAF1 ZMYM1
ABI3 TRAPPC9 MLST8 PTS FANCG RP5-864K19.6 TRAV36DV7 USB1 FOXB1 TMBIM6 SLC5A6 GGT1 CTSD CLPTM1 S1PR2 TRDMT1 SPRYD3 TMEM147 ERMP1 SLC27A2 SGSM3 CAMK1 INTS15 COXFA4L3 TESK1
TMEM106C ACOT9 PHLDA1 CHCHD5 MOB2 TBCD TSPAN4 CD63 CTLA4 TMEM138 LINC02694 ITM2A IFT172 GATA3 SLC25A26 ABCB8 SMPD2 KCNQ5 PSMB5 C21orf91 CXCR1 MKNK1 WRAP53 COPS7A AD000671.6
C1GALT1C1 UBXN8 SLCO4A1 ATP6V0B TUBA1C STUB1 SULT1A4 P2RX4 CMIP SLC35B1 PGM1 ANKRD39 CLECL1 SFXN3 TIMM17A CYB561A3 ERCC2 CTC-260F20.3 NKD2 SLC68A1 MARCHF2 SEMA7A SLC2A1 ZFHX3 FAR2
IL9R CD70 GOLGA7B RHOU POP5 SLC27A3 MYDGF CCL17 ZBTB7B HOPX PRELID1 RPS2P5 ROPN1L SLC61A1 MIF4GD INO80B-WBP1 CDKN2A TRAV12-3 TM2D1 THEMIS BABAM1 ATG101 COQ6 PCID2 STK11IP
LAIR1 COX11 GPR183 DDOST GNA15 PEX2 LSM11 RP11-599B13.6 TCTN3 AUP1 MRPS11 PDLIM2 RP11-977G19.10 PORCN TRAV35 SLC1A4 CYB561D2 SCAMP3 CKLF-CMTM1 NINJ2 CCDC167 TRAV21 COQ4 TRAV8-1 CTSC
FBXO22 DNM3 DPAGT1 RGS9 PLOD3 EMC8 YIF1A MAPKAPK3 PIGO SLC19A2 CHID1 NCF4 DUSP22 CCDC163 PSMD8 SNX11 ANAPC11 POLR3K MAD2L1 CD40LG LMAN2 TRGV3 PLEKHO1 BOLA2 NRROS
CCL22 TRAV6 MRPL37 TOR4A RPS6KB2 STAG3L4 KCTD13 TMED3 GPR137 SERTAD2 MIIP RUSC1 SULT1A1 PSMB6 CANT1 TRAV2 TRAV1-1 SNF8 SIRPG SLC33A2 CD58 SURF4 FDXR OSM RP11-864I4.1
AC129492.1 MOGS OVCA2 LINC02693 PRXL2C ALG1 GALK1 MVB12B MAN2B1 GOT1 MGAT1 RHBDD2 ZNRF1 PRDX3 ATP6V0D1 TRAPPC2L ELOVL1 SLC75A1 APEH MEI1 ALOX5AP CCL4L2 MRPS14 VPS37B NHEJ1
